# Regulation of phagocytosis in iAstrocyte, IL-1α+TNF+C1q

Organism: Homo sapiens
Source: BioGRID ORCS
Library: CRISPRi Targeted Transcription Factor Library (Kampmann, 2022) (CRISPRi, inhibition, dCas9-BFP-KRAB)
Format: Pool, phenotype screen
Genes scored: 3598
Analysis: MAGeCK-iNC
Study: Leng K (2022), PMID 36303069

Genes with a significant negative gene score are enriched in a population with reduced phagocytosis upon KO in the presence of IL-1a+TNF+C1q, suggesting the gene normally enhances phagocytosis in the presence of cytokines|Genes with a significant positive gene score are enriched in a population with increased phagosytosis upon KO in the presence of IL-1a+TNF+C1q, suggesting the gene normally inhibits phagocytosis in the presence of cytokines

Hits (339):
RELA, ETS1, STAT3, JUNB, FOXD1, IRF1, BBX, JUND, ZBTB7A, ZBTB7B, NR2F2, REST, ZBTB46, TET3, E2F3, E2F1, RBCK1, TFDP1, NTC, ELK3, PPARD, BCL6, ELF4, PITX1, FOXP4,
MXD3, RREB1, FIGLA, FOXP3, EGR1, FOXK1, GMEB2, MYC, REL, TFAP2B, BHLHE41, ZKSCAN5, TBX15, TWIST1, ZBTB10, GATAD2A, PHF20, ARID5B, ZIC2, MYT1, ZNF800, L3MBTL3, DLX2, TP53, SNAPC4,
EBF1, ZNF428, CREB3, ZHX3, ZNF148, HOXC4, EPAS1, ZNF576, ZNF282, ZNF485, PRDM8, MYBL2, DZIP1, NFATC2, LEF1, GATA6, ZNF688, THRB, TCF7L2, GATAD2B, CBX2, NPAS3, CXXC1, MYNN, HES1,
WIZ, SMAD3, ZNF570, HOXB6, TSC22D1, HELT, ELK4, RFX4, RHOXF2B, RHOXF2, LCOR, ATF2, ZNF506, TBP, CHCHD3, EBF3, CHAMP1, HMG20B, ZNF621, MSANTD1, ASCL1, TFE3, GMEB1, ZNF436, LHX2,
EGR2, ZNF846, SREBF1, NFIC, MBD2, ZNF117, ZNF560, ANKZF1, TCF23, KLF8, POU3F1, ZNF512B, MLXIP, NR1H2, ZNF823, ZNF426, ZNF341, KLF9, OVOL1, NFYC, THRA, CIC, TET2, ZNF480, SP9,
ZNF14, ZNF43, ZNF470, ZNF627, RBAK, ZIC3, PRDM5, TAL1, ZNF80, BPTF, ZNF214, PAX5, ZNF785, ZNF600, ZIK1, SOX11, ZFP3, ZNF714, DACH1, ZBTB33, SP140L, PRDM4, HIVEP3, TMF1, KLF2,
ZIM3, HDX, ZZZ3, CSRNP2, TOPORS, ZSCAN18, EMX1, THAP5, POU5F1B, FOXP2, NKX2-5, ZNF479, ELF2, MEIS1, SP100, GATA3, DUXA, HOXC6, HOXC5, AHDC1, FOXQ1, MEF2B, HOMEZ, ZFPM1, CPEB1,
PBX2, ZNF718, STAT6, ZNF587B, TBX18, ZNF76, FOXN4, NR0B1, ZNF730, ZNF324B, ZNF582, ZNF610, TEF, STAT5B, ZNF343, SOX6, ZNF587, CREB1, ZNF583, ZFP90, THAP2, ZNF26, ZNF101, FOXA3, NR4A1,
NKX3-1, ZFP64, THYN1, ATOH8, SRF, ZNF304, SAFB, ZNF23, DR1, ZNF497, SOX10, ZNF746, ZBTB1, NANOGNB, ZNF502, ZSCAN5B, ZNF808, ZNF787, USF2, KMT2B, NR2E1, ZFP57, ZKSCAN1, PAX2, MYOD1,
ZNF292, ZNF710, ZIC5, KLF6, ZNF577, HOXB8, HES5, ZBTB4, ZNF713, GATA2, ZBTB7C, ZNF763, ZNF700, POU3F2, THAP11, MAFB, ZNF99, ZNF619, HIF1A, THAP12, HMX3, ZNF771, FOS, ZBTB18, MNT,
SLC2A4RG, EHF, ZNF513, FOXO3, ZBTB17, PHF21A, HOXA3, ATF5, ZBTB9, ASCL2, SCX, KLF5, ZNF532, RUNX2, ZBTB2, SMAD4, ZSCAN2, CASZ1, ZNF280D, ZNF77, MYCN, GLIS1, PAX9, JAZF1, FOSB,
MESP2, PAX7, HOXD11, TERF2, ZNF48, FOXG1, NEUROD4, ZNF264, AHCTF1, ZBTB43, CEBPB, ZNF540, SRCAP, ZNF408, MAX, TEAD1, PROX2, TIGD5, ZNF574, ZBTB14, FOXN3, GTF3A, DMTF1, ZNF217, ETV6,
ZNF804A, HINFP, HMG20A, NKX2-3, ETV5, TEAD3, ZNF507, ZNF462, HMGA1, ZNF629, ZNF18, PREB, TFCP2L1, ZBTB21, NCOA1, NEUROD2, ZNF260, JUN, KAT7, MXD4, PRDM13, FOXC2, ZNF335, ZNF20, MBD6,
KMT2A, POGK, ZNF143, ZNF827, IRX1, CREB3L3, DNTTIP1, SOX2, ZC3H8, THAP4, FOSL1, ZNF207, SON, ZNF830

Cells: iAstrocyte (hiPSC-derived astrocyte)
Setup: Cytokine exposure, 24 Hours, IL-1α+TNF+C1q
Phenotype: phagocytosis
